Organism: Homo sapiens
Source: CM4AI KOLF21J CRISPRi Gene Perturbation Atlas, Harmonizome

Up-regulated genes (272):
TTBK2, SLC39A5, TMOD4, GRIN1, SPDYE1, H2BC1, ETV2, MOBP, ZBED6, FAM151A, GRK7, RNF111, IL36G, CORO6, PMP2, FCN3, ENTHD1, GPRC5D, PCK2, LGALS2, UNC80, AJM1, TSPAN17, PRR15L, LRRD1,
TMEM179, CEL, LGALSL, H3-7, SPINK4, IBA57, CDC34, KIF11, CCDC86, PKD1L1, CCL15, RPE65, ANKRD30B, ENTPD2, WDR64, PTGFR, FADS6, ZNF593OS, C22orf42, KIF14, IRS1, NPNT, SULT1C4, MRO, SPMAP2L,
ATOH1, GARIN4, RTN4IP1, TWIST2, CEBPA, LOC124903372, CLDN5, IDI2, SPAG6, NTSR2, TMEM86A, RNF227, SELL, COPS7A, CTAGE4, CHAD, NPAP1, LCNL1, NFE2, DEFB131B, SLC45A2, TAS2R39, TMEM40, ASB12, FLAD1,
ZNF69, ECE1, AQP4, LOC124900192, FAM209A, NEUROD2, GBP4, HTR4, ALDH3A1, PPP1R16B, MAT2A, GPC2, SNTN, NUP160, AEN, C5AR2, TNFSF15, BIRC3, ZFP92, FASTKD2, DENND6A, RSPH10B, HHATL, MAGEB3, GYS2,
PCDHGB4, GOLGA8T, NUTM2F, OXCT2, RS1, CLUL1, HUS1B, NPIPB7, CACNA1H, VASH2, TMPRSS3, DIAPH3, ABTB1, MMP10, ADCY4, GPR61, COX7A1, RNF149, GPR142, CIMAP1C, SP7, CRACDL, VWA3A, SPATA45, CDH9,
GYPB, C6orf58, MRPL53, OR8B8, NELFE, GNG2, NUTM2G, PPBP, CFAP65, SLC25A41, THEMIS, WNT8B, ANGPTL3, IZUMO4, APLNR, LPP, STX18, C9, MLIP, MVD, SBSN, H3C14, PRDM8, BGN, XPNPEP2,
BARX1, PNPO, CATSPERH, DKK4, KCNS1, EMD, FREY1, NPM2, CDKN2B, GATA3, MUC1, CACNA1G, ERMN, CFAP299, PRAM1, FAM167B, S100A1, DYNAP, NXPE1, ANGPTL8, ARMCX5-GPRASP2, PDF, SLC44A1, OR2T8, ISCA1,
CLDN16, UCHL5, CHTF8, CD6, HORMAD2, INPP1, SERPINC1, F2RL2, ENTPD1, NFKB2, ERAP2, RAD21L1, CYP4Z1, RAD51AP2, VTI1B, DECR1, CNBP, PDZD9, CSGALNACT1, SLC47A1, ODAPH, HES4, ZNF831, CIMIP7, SMIM43,
ZMYND15, PCDHGA11, PDCL2, NPTN, IQCN, HSF5, OR10A4, SERPINB8, FTO, GJA3, TRIM42, GGT5, CBLN3, TNR, NMBR, CLIC5, CATSPERT, MS4A4E, CCDC27, CDHR5, CYP7B1, GDNF, CLCNKA, KCNJ1, FAM222A,
TMEM273, NOX1, C11orf16, PRELP, KIFC1, CHMP3, GSTT4, TYROBP, RPS6KA6, SLC11A1, GSTK1, AMER2, TEX48, EXOC3L4, ANKRD30A, DNM3, HIC1, COX6B2, TMEM185B, SS18, NFIX, PAX8, CELF3, MELK, TRIM31,
TFAP2A, B4GALNT2, TUBGCP6, OR2D2, MMD, RNF26, OR56B2, NMUR1, GLRA3, AQP8, TCF19, PNPLA1, MAST3, KCNK2, SLCO2B1, RASA4B, FNDC9, HEXD, DMRT2, GNAT3, TPD52, DNAAF1

Silenced gene: KLHL34
